Gene list: Expression In SA01 Vs VUB03 hESCs GSE7179
Species: Homo sapiens
Database: Enrichr library HDSigDB Human 2021
Study: GSE7179
Set type: gene signatures collected for Huntington's disease research
Resource: https://www.hdinhd.org/

Genes (587):
SLC16A2 LHFPL4 SNAPC3 PSMD10 WDR27 TMEM100 CYSTM1 ZDHHC9 LMBR1 TSPAN7 ARIH2 DDX17 MRPL20 NAA10 RFC5 ZBTB20 XPOT CNPY2 GPR143 MCAT SLC35C1 RASEF RBM25 RBM46 ZNF557
COA3 NLGN4Y WASHC2A HSD17B10 METTL21A TICAM2 DEF8 MAPKAPK3 NAP1L3 SOD2 BCLAF3 PDZD11 DDX51 BICD1 ENSA SLC10A3 QARS1 HLA-DRB5 MTHFD2L DDX3X FUNDC2 ALG13 FAM3A DDX3Y CHCHD2
PRICKLE1 GNB5 APOO BOLA2B SMC1A BTG1 STX3 UTY SH3KBP1 STK26 SEMA3F SLC60A2 SUPV3L1 FECH CMSS1 RP2 DLG3 KDM5C SMIM10 FASTKD1 DHX37 NR2C2AP CARMIL1 ZNF248 PSME2
FAM241B COPRS SIVA1 VBP1 FAM13A CTPS2 POC1A NKRF PCYOX1 DKC1 NAA11 THOC2 ARMCX4 TRAPPC2 ZNF878 SIN3A COMMD5 SF3B5 MEIS1 CHCHD7 MOSPD2 POLR1B PHKA2 TSPAN6 SLC1A6
RPS6KA3 FTH1 MAP7D2 COL11A1 MRPL43 POLE4 XPR1 PTGFRN PIP4K2C FHL1 ARMCX7P PXMP4 BNIP3L PRKX TMEM164 MRPS33 ITGB1BP1 MTMR1 LSM10 ARHGEF5 DTD1 BRWD3 ZXDB HEATR1 NDUFV3
FAM199X PYCARD SLC25A5 NQO2 RBMS3 NDUFA11 TAC1 MOSPD1 TAF3 ADA KLF3 EIF2S3B EMC9 HSPA1B GATAD2B MMGT1 UTP14C IDH3G EGLN3 GPRC5B ITPR1 METTL16 ALDOA MBOAT7 DUSP11
ZBED3 TGFBRAP1 PDK2 HLA-DRB3 JMY CYFIP2 PNP PPP1R15A MEG3 PEX10 ATP5MJ MBD4 GBE1 OSBPL11 ESYT2 VWDE EXOSC4 RPL10L THNSL1 USP9Y CHM ING3 REPS2 MORF4L2 HILPDA
BEX1 ANKRD37 SEPTIN6 EOLA1 SLC25A43 NR2F2 TCEAL5 TFE3 CAMK1D PLPPR4 PFKFB4 CEBPG LAGE3 NPFFR2 MACROH2A1 RBM33 HS3ST4 NHS CTSB ARMCX5 GSPT2 PUSL1 GCHFR NFYB HLA-DRB4
PAFAH1B1 RBM14-RBM4 PDP1 PI4K2A GGCX XK FANCB SCML2 BECN1 RGMB FAM50A NUP210 EMD KDM6A POLA1 NUCKS1 SUSD1 KLF7 B4GALT7 LRRC8E MCOLN2 CMC4 FOXN3 PGRMC1 NDUFB11
EIF3CL ABCB6 PSMD5 IRAK1BP1 PBDC1 SRGAP2 JADE3 GPRASP2 TANC2 NFAT5 MIX23 ALKBH3 KPNB1 TMED7-TICAM2 FAM117B SUSD5 NLRP7 GRK6 PCGF5 MSL3 PRPS1 RIMKLB TXNL4A SLC25A36 BEND5
CCNQ EIF5AL1 PEX6 ZRSR2 ARMCX2 HK2 LLGL1 GSTT1 RANGRF FOXM1 UPF3B AP5Z1 VPS53 RAB9A ELP5 CUTALP CHCHD1 HSPA1A SCN8A NR1I2 TACO1 EOLA2 ZFX OBSL1 RIPK4
ARMCX3 CHCHD2P9 MAP7D3 IDS RPS4X KLHL4 USP11 FEM1A SRY PKIB SSR4 SAPCD2 KLHL34 MECP2 EBF1 LAMP2 RAPH1 TBC1D7 PJA1 GEMIN8 ANKRD16 MSTO1 HMBOX1 NFE2L2 KNSTRN
KCTD12 GFER METTL1 UBE2A MRPL55 SMIM10L2B APOOL TAF12 POLR1H VAV2 OFD1 SLC35A2 INSIG2 TGFBR3 SLC36A1 MRM3 CDK16 BIRC8 RPS6KA6 SGMS2 ACTA1 QDPR SETD3 EIF2S3 GPRASP1
PDHA1 RHOD TTC14 ARMCX6 RAPGEF1 ATP11C ZNRD2 TBC1D13 BORCS8 WASHC2C UBL4A PTCHD1 ARHGEF6 SH3GL2 HLA-DRB1 CCDC169 USP7 ZXDA STEEP1 TXLNG IAH1 SLC2A1 EMC3 ACAD9 MANEAL
RRAGC DCAF12L2 UTP14A LAMP3 MAP9 EIF2AK3 RPL36A FUT8 YBEY UBE2Q1 SMIM12 BRCC3 AGAP1 VAMP7 DENND2B MRPS2 ANKLE1 NKAP TCEAL9 TRIM61 RAP2C TAP1 XIAP KDM5D CCDC59
MED14 PYROXD1 EIF5A DCAF12L1 RBMS1 FLAD1 TFPI TCEAL3 KPNA1 TIMM8A VWA8 SPAG4 PSMB10 NARF BCAP31 PPP1R9A GINS3 TMEM18 PHF6 SLC25A11 TTC32 HRK RGN PRDX4 BOLA2
SEPHS2 SLC25A16 PDK3 PQBP1 ITGB1 NEK11 LDOC1 B4GALT5 CLCN4 RIT2 ERCC6L GCC2 MLLT3 LANCL2 RTL8A PSPH RMC1 DDB2 CORO1B TEX14 TBC1D8 ZNF558 PATJ MED29 SMIM10L2A
SPATC1L TRAK2 MICALL1 LRAT KIF4B FRMD4A SLC16A3 ZGRF1 CNOT9 SNRPN GRIA3 GRB10 SMIM3 TOB1 KCMF1 RBBP7 PROK2 SLC25A10 NOVA1 STRN MAGT1 SFXN2 PAWR TSFM GSE1
SNAP47 ZRSR2P1 MOCS1 TMEM220 CNIH4 RBM14 CRYBB2 BMP2K SHANK2 CPT1C TIMM10 PTTG1IP H2AJ FAM124A EIF1AX PICALM SNURF SKP1 SCLT1 CXCL14 WDR44 PRKY RTL8C PSENEN TTC5
EIF3C STAG2 TMEM177 SMPDL3B CCDC85B MID2 BEX2 SMG5 SAT1 GLA YEATS2 SYNJ2 HAUS7 OCRL CDC23 XPNPEP3 AMMECR1 NLGN4X NTRK3 PIH1D1 PABIR2 TAFA5 TSPYL5 NLRP2 SNAP29
LRCH2 PCSK5 GAK LRRC8A AKTIP MORC4 PPFIA4 ENO3 RLF RPL31 AMT FDX2 NBDY NR2F1 ADNP2 SLC68A1 TIMM22 WDR17 MCMBP GPM6B EMC1 CHST11 ZNF605 DDX28 ADGRL3
TAB3 SERPINI1 RBMX2 TBC1D16 TMED7 YIPF6 CHIC1 TSPAN33 ARRB1 PIGY ZNF593 RNF113A PREP CADM2 CYLD NEXN TLN1 TCEAL1 GRK5 TAF5L HNRNPU SLC25A13 TBC1D22A GDF11 KIF4A
DOK5 TRAPPC3 ARMCX5-GPRASP2 AIG1 SLC9A6 ZNF280D SRA1 DPF2 HCCS ARMCX1 EMC8 EIF1AY TRIM9 KTI12 YTHDC1 MRPS35 CSTF2 CADM1 PRKCA ACP6 GTF2B TMEM45A ZNF354C PHKA1 VPS8
TMEM234 CHRDL1 CYP20A1 MCTS1 SRSF2 ZFAND2A CDC42SE2 JMJD4 TRAPPC13 RTL8B KDM3A RPRM
